LAMC2 KD human GSE50767 sample 2210
Homo sapiens, Enrichr library Gene Perturbations from GEO

Study: GSE50767
Set type: genes differentially expressed after knockdown, knockout, mutation or overexpression of the named gene
Resource: http://www.ncbi.nlm.nih.gov/geo/

Up-regulated or higher (328):
AARS1, ABCC3, ACO1, AKR1B1, AKR1C3, ALDOA, ALKBH5, ANGPTL4, ANXA1, ARF4, ARHGEF2, ASNS, ASPSCR1, ATP5F1EP2, ATP5MC2, ATP5MF, ATP6AP1, ATP6V0E2, ATP6V1F, AURKAIP1, BNIP3, BRD2, BRI3, BTG1, BUD23,
BUD31, CA12, CA9, CAB39, CAMLG, CCNA1, CCND3, CCNI, CD81, CDC42EP4, CDC42EP5, CDH2, CDK2AP1, CDK7, CDKN1A, CEBPD, CEBPZ, CFB, CHCHD10, CKLF, COL4A1, COL5A1, COL7A1, COX5B, COX7A2,
COX7A2L, COX7C, CPSF4, CRABP2, CRLS1, CSNK1E, CSNK2B, CST3, CTXN1, CXXC5, CYBA, DBNDD1, DDIT3, DDIT4, DEGS1, DGUOK, DNAJB6, DPYSL4, ECHS1, EEF1A2, EIF1, EIF3E, EIF4A2, EIF4H, EMD,
EPB41L4A-AS1, EPRS1, ERGIC3, ESYT2, EZR, FAM50A, FASN, FKBP11, FLNB, FLNC, FTH1, GBP2, GDF15, GLMP, GLO1, GLRX, GNS, GOT1, GPR162, GPX4, H2AZ1, H3P6, H4C3, HDAC1, HDDC2,
HEBP2, HLA-A, HLA-B, HMOX1, HPCAL1, HPRT1, HSD17B4, HSPA1A, HSPA1B, HSPA5, HSPB1, HSPD1, IER3, IFI27, IFI6, IFITM1, IFNGR1, IFNGR2, IGF2R, IKBKG, IRAK2, ITPR3, JTB, JUND, KLHDC3,
KRT19, KRT7, LAIR1, LAMA5, LAPTM4B, LGALS3BP, LRRC32, LSM2, LTA4H, LXN, LY6E, MAF, MANF, MAPK13, MARCKS, MDH2, MFGE8, MIF, MKNK2, MKRN1, MMD, MRPL14, MRPL17, MRPL18, MTCH1,
MYC, MYH9, MYL6, MYL6B, NAMPT, NCOA7, NDN, NDUFS8, NOL7, NUCB1, OGA, P4HA2, PAM, PANX2, PCBP1, PCID2, PCMT1, PDCD6, PDLIM1, PELO, PFDN5, PFKFB4, PGRMC1, PGRMC2, PHGDH,
PJA2, PLAT, PMPCB, POLR2H, POM121C, PPA1, PPARG, PPP1CC, PPP1R11, PRDX1, PRDX5, PRNP, PRXL2A, PSAP, PSME1, PTGR1, PTPRF, RAB40C, RALGDS, RHBDD2, RHEB, RHOBTB3, RING1, RNASET2, RNF181,
ROMO1, RPF2, RPL10A, RPL12, RPL15, RPL18A, RPL19, RPL19P12, RPL21, RPL23, RPL24, RPL26, RPL27, RPL27A, RPL3, RPL30, RPL31, RPL35A, RPL36, RPL36AL, RPL38, RPL39, RPL41, RPL6, RPL7L1,
RPP21, RPS10, RPS12, RPS14, RPS18, RPS21, RPS24, RPS25, RPS27, RPS27A, RPS29, RPS3A, RPS4Y1, RPS7, RPS9, RRAGA, RTTN, S100A10, SARAF, SARNP, SCARB2, SCD, SDF2L1, SEC61G, SEL1L3,
SEM1, SEPTIN2, SEPTIN9, SERPINB6, SERPINE1, SERPINE2, SERPINH1, SF3A3, SF3B6, SFT2D1, SHC1, SHISA5, SHMT2, SLC16A3, SLC2A1, SLC75A1, SNHG1, SNHG32, SNHG5, SNHG6, SNX27, SNX3, SOD1, SOWAHC, SPARC,
SPINT2, SQSTM1, SRGN, SRSF6, SRSF9, SRXN1, SS18L2, SSBP1, SSR4, SSU72, STC2, STK4, STRA13, TBCA, THEM6, TIMP1, TKT, TMED3, TMEM14B, TMEM205, TMEM256, TMOD1, TNFRSF21, TOMM6, TOMM7,
TOX2, TRABD, TRIB3, TRIM8, TSEN34, TST, TUBB, TUBB3, TXNDC17, TXNIP, TXNRD1, UBE2M, UCHL1, ULK1, UQCRHL, VCAN, VCF1, VMA21, WBP2, WDR54, XPNPEP1, YARS1, YBX3, YIPF3, ZFAND5,
ZFAS1, ZNF467, ZNHIT1

Down-regulated or lower (272):
ACTB, ACTG1, ACTR2, ADAM19, ADAMTS1, ALDH1A3, AMY1C, ANTXR2, ANXA2, ANXA2P1, ANXA2P2, ANXA5, AP2S1, ARHGDIB, ARL6IP1, ARPC5, ATIC, ATP5F1A, AXL, B2M, BASP1, BEX3, BMP2, CALM3, CAMK2N1,
CAPN1, CAV1, CAVIN1, CAVIN3, CCDC9B, CCL20, CCN1, CCN2, CCT8, CD2BP2, CD44, CD55, CDC20, CEBPB, CENPN, CFL1, CIB1, CIRBP, CLDN11, CMC2, CNDP2, COL5A2, COPB1, COPS7A, COX6B1,
COX8A, COXFA4, CSRP1, CXCL1, CXCL2, CXCL5, CXCL6, CXCL8, CYB5B, CYP1B1, DARS1, DAZAP2, DCBLD2, DDA1, DDX10, DERA, DKK1, DKK3, DNAJC8, DNMT1, DPYSL3, DUSP23, EEF1A1, EFEMP1, EIF3D,
EIF3F, EIF3I, EIF3K, EIF4G2, EMC7, EMG1, EMP1, EMP3, EPSTI1, ESM1, ETS1, F2R, FAM167A, FAM177A1, FARSB, FAU, FBN2, FSCN1, FTL, FXYD5, G0S2, GABBR2, GAPDH, GJB2, GNG11,
GSDME, GSPT1, GSTO1, HBEGF, HEXB, HNRNPA1P33, HNRNPA2B1, HNRNPD, HSP90AA1, HSPA8, HSPE1, ID1, ID3, IFIT1, IFIT2, IFIT3, IFITM2, IFITM3, IL13RA2, IL1A, IL1B, IL6, ILK, IMP3, ISG15,
ISG20, ITGA2, ITGB1, JUN, KCNG1, KYNU, LAMC2, LAMP1, LDHB, LDLR, LGALS1, LMNB2, LPXN, MDH1, MGST3, MLKL, MLPH, MMP1, MMP3, MRFAP1, MRGBP, MRPL51, MRPS24, MSN, MT1A,
MT1E, MT1G, MT2A, MX1, MYADM, MYL12B, NCOA4, NDUFAB1, NDUFB3, NETO2, NFKBIA, NOP10, NTSR1, NUDC, OAZ1, ODC1, P3H2, PDCD7, PDPN, PFN1, PGM1, PI3, PKM, PLAU, PLEK2,
PLGRKT, PLIN3, POLE4, POLR2G, POTEF, PPIAL4A, PPP2CA, PPP2R1A, PRC1, PRICKLE2, PSMA4, PSMB2, PSMC3, PSMC5, PSMD2, PTGS2, PTPN1, PTTG1, RAI14, RALB, RHOC, RIPOR1, RN7SL1, RNU6-15P, RPA3,
RPL13AP20, RPL13AP3, RPL13AP5, RPL18, RPL35, RPL4, RPL8, RPLP1, RPLP2, RPS15, RPS15A, RPS16, RPS17, RPS20, RPS5, RPS6, RPS8, RPSA, RPSAP9, SAE1, SAMD9, SCG5, SEC11A, SHISA2, SIRPA,
SLC20A1, SLC25A5, SLC7A5P2, SLPI, SNAI2, SPC24, SPCS2, SPOCK1, SPRED1, SRP14, SRPX, SRSF1, STAT1, STMN3, STRAP, SUMO3, SUN2, TAGLN3, TALDO1, TFPI2, TGFBI, TGFBR2, TGM2, THAP12, TM4SF1,
TMED10P1, TMSB4X, TNF, TNFRSF12A, TPM1, TPT1, TRAM1, TRMT112, TSPAN13, TUBA1A, TUBA1B, UBB, UPP1, UQCRFS1, USB1, VDAC1, VIM, WFDC2, YWHAH, YWHAQ, YWHAZ, ZNF674
